CPC006 HT29 6H-gemcitabine-0.08
Homo sapiens, Enrichr library LINCS L1000 Chem Pert

Set type: genes differentially expressed after treatment with a drug or compound
Resource: https://clue.io/

Up-regulated or higher (6):
GABRP, ANO10, ABCA1, IRF5, MVB12B, IFNA2

Down-regulated or lower (32):
- AJAP1 (adherens junctions associated protein 1)
- ANKRD27 (ankyrin repeat domain 27)
- APAF1 (apoptotic peptidase activating factor 1)
- ARHGDIB (Rho GDP dissociation inhibitor beta)
- ARHGEF40 (Rho guanine nucleotide exchange factor 40)
- ASB1 (ankyrin repeat and SOCS box containing 1)
- ATP5MJ (ATP synthase membrane subunit j)
- BTN3A1 (butyrophilin subfamily 3 member A1)
- CASP10 (caspase 10)
- CD47 (CD47 molecule)
- CD84 (CD84 molecule)
- CHIC2 (cysteine rich hydrophobic domain 2)
- CIC (capicua transcriptional repressor)
- CNTLN (centlein)
- COA1 (cytochrome c oxidase assembly factor 1)
- DAXX (death domain associated protein)
- ELMO1 (engulfment and cell motility 1)
- GPATCH3 (G-patch domain containing 3)
- GPLD1 (glycosylphosphatidylinositol specific phospholipase D1)
- GRM5 (glutamate metabotropic receptor 5)
- GSTA1 (glutathione S-transferase alpha 1)
- GTF2A1 (general transcription factor IIA subunit 1)
- HROB (homologous recombination factor with OB-fold)
- ITGB5 (integrin subunit beta 5)
- LSR (lipolysis stimulated lipoprotein receptor)
- MYL9 (myosin light chain 9)
- OXCT1 (3-oxoacid CoA-transferase 1)
- PRUNE1 (prune exopolyphosphatase 1)
- PSME2 (proteasome activator subunit 2)
- RPN1 (ribophorin I)
- TFDP1 (transcription factor Dp-1)
- TRMT5 (tRNA methyltransferase 5)
